Gene list: MGS329 Murine prim myotube MyoD deficient d7 diff v d0 diff GSE10430
Species: Mus musculus
Database: Enrichr library SysMyo Muscle Gene Sets
Study: GSE10430
Set type: genes differentially expressed in disease samples or models against controls
Resource: http://sys-myo.rhcloud.com/

Up-regulated or higher (300):
Myo10, P4ha1, Hrc, Sptbn1, Msmo1, C1qtnf3, Sesn1, Pmp22, Chchd10, Coq10a, Igfbp5, Lamb2, H3c15, Txndc16, Ubr3, Dnajb9, Nfe2l1, Ryr1, Tnnt3, Mapre3, Bcl6, Itm2b, Matn2, Ckm, Postn,
Atraid, Fst, Ank1, Lgmn, Aldh1a1, Ppfibp2, Pgap4, Mybph, Pgam2, Amotl2, Tpm2, Ca3, Fyn, Ssbp2, Pkia, Pdlim3, Capn3, Fbxw7, Peg3, Sspn, Islr, Hmgcs1, Myom1, Emc2, Marcks,
Igf2, Nid2, Tbx15, AW549877, Bin1, Map1lc3a, Dpp7, Strn3, Klf5, Vamp5, Sgcb, Tspan13, Sdc2, Angpt1, Scn7a, Trp53inp2, Grina, Jam3, Idh1, Aamdc, Cox6a2, Igf2r, Serpinb9, Hspa1b, Shroom3,
Sorbs1, Scd1, Rnf13, Amot, Slc6a6, Myh7, Capn6, Usp2, Ctsd, Ppp3ca, Atp2a1, Tpp1, Enah, App, Popdc3, Il6st, Atp13a3, Susd6, Myh3, Tmbim1, Prkar1a, Pfn2, Pitx2, Hspb8, Nrap,
Fhod3, Oxct1, Ccdc80, Des, H1f2, H2bc4, Chrnb1, Igfbp3, Casp12, Cacng1, Cdkn1a, Chi3l1, Tspan7, Tnnt1, Pygm, Hspa1a, Pik3r1, Cyb5r1, Acyp2, Col12a1, Adss1, Fos, Col6a1, H19, Cfl2,
Lrrn1, Rmnd5a, Ogn, Ndufv3, Atp6ap1, Casq1, Rrad, Cst3, Bmp4, Sgca, Ctsa, Cryab, Kat2b, Glrb, Myom2, Ckb, Myl6b, Rb1, Plpp1, Atp2a2, Btg2, Col8a1, Acta1, Rtn2, Prss23,
Egr1, Ezh1, Zfp36l1, Ctsf, Copz2, Tgm2, Ndrg4, Omd, Mylpf, Cyp51, Smpd1, Trappc2l, Cav3, Mtss2, Ldb3, F3, Dio2, Rbm38, Mtm1, Nedd9, Tnni1, Chpt1, Pon2, Mef2c, Ccng2,
Osmr, Npy1r, Gpc1, Art1, Pld3, Serinc3, Tprg1l, Pde4dip, Nsdhl, Casq2, Sh3bgr, Cacna2d1, Tnnc1, Gsn, Atf6, Col3a1, Wfs1, Ankrd1, Ablim1, Tmem9b, Csrp3, Cavin2, Ccnd3, Cpq, Ndrg1,
Laptm4a, Cd82, Lama2, Loxl1, Serpinb1a, Dnajb2, Pnrc1, Atp11a, Dbi, Pex19, Gadd45a, Myh8, Dipk2a, Xirp1, Actc1, Socs3, Chrna1, Tcap, Prnp, Tapbp, Gyg1, Tgfb3, Myl2, Ebp, Chrng,
Acta2, Atp1a2, Lonp2, Zfp322a, Fmod, Tnnc2, Tnni2, AI464131, Cacna1s, Fas, Hexa, Hspb2, Ccn1, Hes6, Mgp, Mb, Myh4, Mllt11, Chrnd, Tubb2a, Arl6ip5, Map1lc3b, Dusp1, Zeb1, Dennd2b,
Bpgm, Akt2, Fem1a, Myh1, Gas1, Actn2, Ldlr, Itm2a, Tcn2, Htra1, Rhoq, Saraf, Itm2c, Reep1, Ccn3, Apobec2, Fhl1, Pcyox1, Smyd1, Olfm1, Ptpn21, Tcf4, Sgcg, Arsa, Ifi27,
Myog, Cdh13, Cebpd, Pltp, Itga7, Slc12a2, Slc4a3, Gas6, Cdh15, Myl4, Gpc4, Gns, Dcn, Gys1, Scd2, Tnnt2, Zhx1, Actn3, Cyfip2, Pfkm, Nkiras1, Cd200, Etfbkmt, Lmo7, Macf1
